Gene list: Lenalidomide (hemihydrate)_SK-MEL-2
Species: Homo sapiens
Database: Harmonizome dataset Tahoe Therapeutics Tahoe 100M Perturbation Atlas
Description: Lenalidomide (hemihydrate) perturbation in SK-MEL-2 cell line (Tahoe Therapeutics)
Set type: drug perturbation
Association: gene-drug perturbation associations by differential expression of gene following drug perturbation
Measurement: gene expression by RNA-seq

Increased expression (100):
PHLDA1, GBE1, IGF2BP2, CD44, PABPC1, AKAP12, MDGA2, RTN4, SIPA1L1, CXCL8, TXNRD1, PKM, KDM4C, FNDC3B, EIF1, PTPRG, WWTR1, PDE4D, PITPNC1, ANKRD28, NAV2, SERPINA3, KPNA4, PPP2R3A, SETD5,
PLSCR1, LINGO2, NAALADL2, RUNX1, ANGPTL4, B2M, HDAC9, BPTF, UACA, HIVEP2, EIF5, RABGAP1L, CCND1, TM4SF1, STAT1, MED13, IGFBP3, DCBLD2, LRRFIP1, SET, CD59, AKAP13, CDK6, ANXA5, EPS8,
DPYD, CENPF, MSN, MYO9A, AFF3, NFKB1, GNA13, RAB10, ITGAV, FER, GPRC5A, PPFIBP1, SH3KBP1, AGO2, AMOTL1, PTPN12, MCL1, PRKAR1A, CEP128, SCARB2, ABL2, SMURF2, ZBTB38, LDHA, SVIL,
MAP1B, TANC2, EIF2AK2, DIAPH3, CTSB, SMC4, PYGL, PDCD4, ASPM, KTN1, CASK, PDIA3, THSD7A, PGK1, DMXL1, DOCK5, GNB4, RFX3, UBE2E2, VCL, ITCH, ZNF608, ARF6, UBN2, RPL37A

Decreased expression (100):
FN1, IMMP2L, FRMD4A, NLGN1, CADM1, CHST11, RAD51B, FHIT, VIM, SERPINE2, PFKFB4, PTMA, LSAMP, CNIH3, GAPDH, MSI2, FLNA, LDLRAD3, RPS3, SREBF2, RAB7A, ZCCHC7, IL1RAP, PTPRM, CSDE1,
SLC39A11, HSPA5, SBF2, BZW2, HNRNPA2B1, SPTBN1, ITPR1, MAML3, TFRC, EIF3A, RBPJ, DLG1, UBR5, IGF1R, TTC3, CALR, PIK3R3, NRN1, HSP90B1, LOC112694756, SMG1, TKT, CTBP2, TMSB10, OGT,
IFRD1, CABIN1, STK4, RBM39, ACSL3, HPCAL1, SMYD3, ZC3HAV1, PEX5L, FAM13A, RPS6KC1, MXI1, FYN, PLEC, PRRC2B, TPD52, SEPTIN9, NRXN3, ZNF292, TOB2, SUPT3H, DENND1A, WDPCP, PRKDC, ACLY,
TNNC1, NFIA, HDLBP, USP36, USP3, ST6GAL1, NOLC1, COPA, MARK3, EIF3E, NCOR2, HMGA2, RPL5, CLIP4, AFF4, RPS24, LARS1, KDM5B, CTTN, RYBP, FUS, MAD1L1, STT3B, ANKRD17, FTL
